Gene set: Be1 Be2 Transcriptionally Distinct GSE95282 1
Species: Homo sapiens
Database: Enrichr library RNAseq Automatic GEO Signatures Human
Study: GSE95282
Set type: genes differentially expressed between conditions of a GEO RNA-seq study

Up-regulated or higher (250):
ABLIM1, ACVR1B, ADAP2, ALOX5, ALOX5AP, ANKRD13A, APLP2, ARHGAP17, ARID1B, ARID4B, ARID5B, ARL4A, ATAD2B, ATF7IP, AUTS2, BACH2, BAZ1A, BBX, BCL11A, BCL2, BEX2, BIRC3, BMP2K, BOD1L1, BRAF,
BTG1, BTLA, BTN3A3, C1orf162, C6orf47, CA2, CASZ1, CCND1, CCSER1, CD1A, CD24, CD37, CD47, CD69, CD72, CD84, CDC40, CDCA7L, CEP68, CEP85L, CEPT1, CFAP418, CHL1, CIRBP, CNR2,
COL19A1, CR2, CRB2, CREBRF, CRIP3, CRTC2, CRYBG1, CTNND1, CYBB, CYP2U1, CYTH3, DDX5, DDX60, DENND2D, DLGAP3, DRC4, DSP, EDN1, EIF4A2, ELK4, EPSTI1, ERAP2, ESAM, FAM169A, FOXO1,
FOXP1, GCNT2, GLIPR2, GNG2, GPR174, GPR18, GSAP, HCG4P11, HGSNAT, HLA-F, HLA-G, HVCN1, HYCC1, IDO1, IFI44, IFI44L, IFIH1, IFIT2, IFIT5, IFNGR1, IGF1R, IGHD, IL22RA2, IL6, IRAK3,
JAZF1, KAT2B, KCNG1, KMO, L3MBTL4, LAIR1, LAMP3, LARGE2, LCN10, LCOR, LGALS9, LNPEP, LPP, LRATD2, LTA, LTB, LY9, MAGEE1, MAML2, MAP3K1, MAPK1, MFN1, MGAT5, MICAL3, MOB3B,
MS4A1, MX1, MYO15B, NBPF11, NEDD9, NEURL1B, NFKBIZ, NIPAL4, NPAT, NR3C2, NRIP1, NT5E, OR2T10, OR52N4, OSER1, OTUD4, PARP12, PARP14, PARP8, PATL2, PAWR, PAX5, PDLIM2, PECAM1, PELI2,
PFKFB2, PHF1, PHF11, PIANP, PIK3AP1, PIP4P1, PLEKHA1, PLEKHF2, PLEKHG1, PPFIBP1, PPM1K, PTK2, PTPRK, QRSL1, RAB8B, RABL2B, RAPGEF5, RB1, RGMB, RMDN2, RNF146, RP11-693N9.2, RP9, RPAIN, RPL13AP5,
RPL23AP1, RPL32P1, RUFY1, RUNX1, SATB1, SCML1, SCN8A, SELENON, SIGLEC14, SKIL, SLAMF1, SLC15A2, SLC16A7, SLC25A37, SLC25A38, SLC46A3, SNN, SNX10, SNX29P2, SOCS5, ST3GAL5, STRBP, SYNJ2BP, TAF1A, TAGAP,
TBC1D5, TBL1X, TLR10, TLR6, TMEM131L, TMEM220, TMEM268, TMEM64, TNFAIP8, TOB2, TP53I11, TRAF5, TREML2, TREML3P, TRIM22, TRIM34, TRIM44, TUNAR, TXNIP, UBAC2, UBE2Z, UGCG, UGT8, USF3, USP18,
USP24, USP25, USP44, USP6NL, USPL1, UST, UTRN, VAV3, VMA22, WDFY2, WDR19, XAF1, ZBTB10, ZCWPW1, ZFP3, ZMAT1, ZNF112, ZNF165, ZNF239, ZNF318, ZNF385A, ZNF582, ZNF737, ZNF808, ZNF829

Down-regulated or lower (250):
PANX2, IGHJ2, TOX, BHLHA15, DAAM1, RPS6KL1, IGKV2-30, ACOXL, PPIB, IGHV3-74, TRBC2, SND1, EIF2AK3, IGLV5-45, SLC22A31, SYTL3, SEC14L1, PIK3R6, CABLES1, BTN1A1, TCF3, ARID3A, TRABD, CNKSR1, SSR2,
GALNT2, TRPV2, PAPSS1, ATP8B2, IGHV3-23, SLC7A5, IGKV4-1, SACK1H, RGCC, IGHG3, COPG1, IGLC1, IRF4, LOXL3, REC8, LMAN2, PDIA4, MEF2B, ELL2, MYDGF, ZYX, CHPF, REPIN1, JAKMIP1, FNDC3B,
HCST, HSPA5, SLC12A8, MPST, TTC41P, NUCB2, CSPG4, DUSP4, AC093616.4, ABHD4, RNF103, IL32, CD226, MZB1, SEC24A, CD70, IGKV1-16, QPCTL, STING1, F2RL3, ATP8B4, YIF1B, IGHGP, JCHAIN, THEMIS2,
ADAMTS7, IGHA2, KCNA2, IGLV3-1, F2R, MAGED1, UCHL1, TMED9, ID2, IGKV3-20, PIF1, IGLV2-14, IL2RB, GPR55, HDLBP, MSI2, SEC24D, CHST2, IGLC3, VWA5A, SLC41A1, IGKV1D-39, FAM78B, KCNN3, LIN7A,
SLC7A11, IGHV3-73, SIL1, TRAM2, EDEM1, CSRP1, CUTA, TRIP6, TST, IGHV4-39, PIK3R5, SEPTIN3, CSNK1E, GIPR, DOK1, ARMC9, SEC11C, ZYG11A, FUCA2, RELL1, RAPGEF3, HSP90B1, ANXA2, CDYL2, NLRP7,
ZBED2, MAPK12, TMEM184B, COL4A4, GPRIN3, HERPUD1, IGLL5, DTX1, IGLV8-61, IGLC2, SLC27A2, SUB1, ANKRD28, MAN1A1, BCAS1, IGKV3-15, TTC38, ASB2, ARHGAP6, AIFM2, TSHR, GPR15, IGLV1-47, LSP1, IGLV2-23,
IGLV10-54, RFFL, MYO1D, PDE4D, VOPP1, PRDM1, IGKC, RASGRF1, CRLF2, WNT5B, FKBP11, TXNDC11, LGALS1, PLOD1, CEP128, ABCD2, LBX2, CD109, VANGL1, IGHJ4, IGHV1-3, CDH1, IGLV3-19, RP3-359N14.1, GYS1,
KDELR2, TRIM46, EXT1, STARD13, PLEKHH3, BMP6, ZFAT, CPOX, RASAL1, SRPRB, MANF, APOBEC3B, SEC61A1, IQGAP2, IGLV3-25, CD27, ST7, SNHG33, IGKV1-17, SSR4, MBD2, TLX2, MFSD6L, CLPTM1L, SLC2A5,
ISL2, IGKV1-27, DNMT3B, VPS26B, CCR1, HTRA3, IGHV4-34, IGLV1-44, IGHV3-21, NUDT4, IGLV2-11, ZBTB32, TMEM39A, KIF5A, PBX4, P4HB, RASSF6, MYL12BP2, BCAR1, ALDH1L2, HID1, PHLDA1, SEMA4A, ST6GALNAC4, PDIA5,
IGLJ2, NCALD, TXNDC5, CMAHP, GMPPA, MLC1, PRSS16, SMPDL3B, GADD45A, IGLV1-51, HMOX1, ARID3B, FUT8, ENPP2, SRGN, DDOST, IGLV2-8, CFAP73, BIK, IGHA1, CREB3L2, TRIB1, IGHG1, UAP1, IGLV3-21
